Organism: Homo sapiens
Source: Harmonizome dataset Tahoe Therapeutics Tahoe 100M Perturbation Atlas
Set type: drug perturbation
Association: gene-drug perturbation associations by differential expression of gene following drug perturbation
Measurement: gene expression by RNA-seq

Increased expression (100):
- FAT1 (FAT atypical cadherin 1)
- CEMIP (cell migration inducing hyaluronidase 1)
- VEGFA (vascular endothelial growth factor A)
- PTMA (prothymosin alpha)
- ONECUT3 (one cut homeobox 3)
- NPSR1 (neuropeptide S receptor 1)
- FLNB (filamin B)
- KRT18 (keratin 18)
- TNS4 (tensin 4)
- GRIN2B (glutamate ionotropic receptor NMDA type subunit 2B)
- MT2A (metallothionein 2A)
- PTPRR (protein tyrosine phosphatase receptor type R)
- TMSB10 (thymosin beta 10)
- MYO1E (myosin IE)
- MUC5AC (mucin 5AC, oligomeric mucus/gel-forming)
- MACF1 (microtubule actin crosslinking factor 1)
- GREB1L (GREB1 like retinoic acid receptor coactivator)
- CALB1 (calbindin 1)
- ITGB4 (integrin subunit beta 4)
- MUC6 (mucin 6, oligomeric mucus/gel-forming (gene/pseudogene))
- SRRM2 (serine/arginine repetitive matrix 2)
- NALF1 (NALCN channel auxiliary factor 1)
- CADPS (calcium dependent secretion activator)
- CYP3A5 (cytochrome P450 family 3 subfamily A member 5)
- FTH1 (ferritin heavy chain 1)
- CD55 (CD55 molecule (Cromer blood group))
- TMEM45B (transmembrane protein 45B)
- RPS3 (ribosomal protein S3)
- MUC5B (mucin 5B, oligomeric mucus/gel-forming)
- AUTS2 (activator of transcription and developmental regulator AUTS2)
- SVIL (supervillin)
- CD44 (CD44 molecule (IN blood group))
- MICAL2 (microtubule associated monooxygenase, calponin and LIM domain containing 2)
- DCBLD2 (discoidin, CUB and LCCL domain containing 2)
- EHBP1 (EH domain binding protein 1)
- PRSS3 (serine protease 3)
- SEPTIN9 (septin 9)
- GMDS (GDP-mannose 4,6-dehydratase)
- PITPNC1 (phosphatidylinositol transfer protein cytoplasmic 1)
- RPL18 (ribosomal protein L18)
- VDR (vitamin D receptor)
- NAB1 (NGFI-A binding protein 1)
- RNF217 (ring finger protein 217)
- MLPH (melanophilin)
- MT1E (metallothionein 1E)
- ANTXR2 (ANTXR cell adhesion molecule 2)
- ETS2 (ETS proto-oncogene 2, transcription factor)
- PRELID2 (PRELI domain containing 2)
- RPS12 (ribosomal protein S12)
- CLDN4 (claudin 4)
- FERMT1 (FERM domain containing kindlin 1)
- TBC1D22A (TBC1 domain family member 22A)
- SSR1 (signal sequence receptor subunit 1)
- PRG2 (proteoglycan 2, pro eosinophil major basic protein)
- BNIP3 (BCL2 interacting protein 3)
- CDH17 (cadherin 17)
- MPRIP (myosin phosphatase Rho interacting protein)
- GPR39 (G protein-coupled receptor 39)
- SHB (SH2 domain containing adaptor protein B)
- ICA1 (islet cell autoantigen 1)
- SH3D19 (SH3 domain containing 19)
- RPL26 (ribosomal protein L26)
- RPL37A (ribosomal protein L37a)
- SLC35F3 (solute carrier family 35 member F3)
- IGFL2 (IGF like family member 2)
- NCOR2 (nuclear receptor corepressor 2)
- RPS18 (ribosomal protein S18)
- BACE2 (beta-secretase 2)
- B4GALNT3 (beta-1,4-N-acetyl-galactosaminyltransferase 3)
- CST3 (cystatin C)
- PATJ (PATJ crumbs cell polarity complex component)
- DERA (deoxyribose-phosphate aldolase)
- IMMP2L (inner mitochondrial membrane peptidase subunit 2)
- TSC22D1 (TSC22 domain family member 1)
- MYH9 (myosin heavy chain 9)
- MYH14 (myosin heavy chain 14)
- MINK1 (misshapen like kinase 1)
- EEF1A1 (eukaryotic translation elongation factor 1 alpha 1)
- ERGIC1 (endoplasmic reticulum-golgi intermediate compartment 1)
- CEACAM5 (CEA cell adhesion molecule 5)
- ACTG1 (actin gamma 1)
- RPS19 (ribosomal protein S19)
- RAD51B (RAD51 paralog B)
- KIZ (kizuna centrosomal protein)
- TRAPPC9 (trafficking protein particle complex subunit 9)
- PTPRB (protein tyrosine phosphatase receptor type B)
- FAM120B (family with sequence similarity 120 member B)
- TC2N (tandem C2 domains, nuclear)
- GAK (cyclin G associated kinase)
- RPS8 (ribosomal protein S8)
- PLEC (plectin)
- ALCAM (activated leukocyte cell adhesion molecule)
- CMIP (c-Maf inducing protein)
- RBCK1 (RANBP2-type and C3HC4-type zinc finger containing 1)
- SERPINB1 (serpin family B member 1)
- PTPRF (protein tyrosine phosphatase receptor type F)
- KIAA1217 (KIAA1217)
- ABCC3 (ATP binding cassette subfamily C member 3)
- ITGB5 (integrin subunit beta 5)
- NPAS2 (neuronal PAS domain protein 2)

Decreased expression (100):
HSPA5, GAPDH, EZR, TXNIP, GPRC5A, EPS8, TNFRSF10B, SPTBN1, PABPC1, RAB1A, MED13L, EREG, HSP90AB1, GOLGA4, CANX, MDM2, SCD, KMT2E, IARS1, WAC, SLC7A11, TAF1D, RBM39, CD46, PAFAH1B1,
SETD5, MBNL1, ARID4B, INSIG1, TIPARP, BIRC6, HSD17B12, HSPA9, DSCAM, HSPD1, AFF1, CNOT1, CCNL1, RYBP, LOC112694756, TAX1BP1, USP3, SLMAP, PHLDA1, SLC38A2, ARF4, COG5, MUC13, HSP90AA1, TBL1XR1,
PTBP3, RLF, GRB10, CD2AP, GARS1, RAD21, NEK7, TFG, PHIP, MKLN1, STRN3, DHX15, RAB3GAP1, KDM3A, ZFAND3, ADAM9, CNOT2, FOS, ERRFI1, TXNRD1, MARCHF6, YWHAZ, UBR5, TRA2A, FNDC3B,
VMP1, RAB11FIP1, GFPT1, ARL5B, ACSL3, HNRNPA2B1, LRPPRC, TFRC, WDR45B, CTNNA1, PDIA3, PICALM, JMJD1C, SLC12A2, TES, PIGR, EGR1, JUN, ZSWIM6, RELCH, TPD52, STAG2, ANKRD11, ERBIN, ANKRD17

Gene set: Piroxicam_LS 180
Piroxicam perturbation in LS 180 cell line (Tahoe Therapeutics)
